Set: Mitomycin-C
Species: Homo sapiens
Database: Enrichr library LINCS L1000 Chem Pert Consensus Sigs
Set type: genes differentially expressed after treatment with a drug or compound
Resource: https://maayanlab.cloud/sigcom-lincs/#/Download

Up-regulated or higher (244):
OAS3, PSMB9, MLLT11, SPRR1A, TYMS, IMPA1, GPX1, IFIT1, CSRP2, IFI6, DYRK3, MTHFD2, CCDC90B, AREG, TAP1, FEN1, ALDH1A3, CDKN2C, S100A7, FAM111A, SPATA20, TP53I3, OAS2, B2M, HAT1,
PEA15, TP63, BCL2L1, FZD6, CASP8, HIGD1A, REG1A, GPX7, PPP1R3C, CXCL10, DDB2, MICA, HLA-B, MICALL1, RAD51AP1, CCND2, MEA1, IL1B, CDK2, UBR7, KRT6B, UBE2A, DNAJC9, TMEM134, PLK3,
RAB5IF, CLU, TRIAP1, ISG20, CCNE2, RTP4, ADRB2, IFIT5, OAS1, ATF3, CSTA, COPS8, KRT6A, HLA-F, TRIM22, TNFRSF10B, PARP2, ZWINT, MICB, FAS, FXYD3, STK17A, MXRA7, CD69, GCHFR,
TRIP6, HLA-A, TUFT1, IFT25, PKP1, EMP1, PAQR3, ACTA2, IL1A, LARP6, RECQL, PRPS2, ATP6V1D, APOBEC3G, PIDD1, SERPINB5, GADD45A, PTGS2, ZNF266, DONSON, CCN1, STAT1, DUSP11, AMIGO2, SLC16A1,
SFN, CFB, CDC37L1, IFIT3, FABP4, SELL, TIGAR, ADIRF, CCP110, TMBIM1, SESN1, SIK1, HERC5, GSDME, CXCL13, ABLIM1, PPIF, FHL2, KRT5, BST2, FUCA1, FHL1, RPS27L, AEN, IFIH1,
STAMBP, CDK1, SLC20A1, RELB, LAMP3, YBX3, GSTP1, TRIM29, POLE2, PNP, CYB5R1, CD52, IDH3A, ANXA4, CYBRD1, BTG3, PCLAF, LAMB3, TMEM106C, PDLIM4, P4HTM, ABHD4, FDXR, PMAIP1, SPRR3,
SAT1, COX7A1, CDC25A, ZMAT3, MYBL2, ALDH7A1, RFC2, ECM1, KRT16, SLC25A4, MFAP5, CLDND1, TACSTD2, RFC3, APOL1, MYL6B, S100A2, HLA-C, EAPP, SPRR2B, ANKRA2, TNFAIP3, NPY, IFI16, IFI35,
CCNE1, PSMC3IP, BTG2, GJA1, BEX4, TUBB6, TSPAN6, RRM2, CLEC2B, RSAD2, MX1, G0S2, R3HDM4, CDC6, MRPS16, SPRR1B, SAR1B, PSMB8, KRT7, RAD51C, DUSP14, DTL, EED, RRM1, ELP5,
GOLT1B, CENPU, IFI44, CKLF, RFC5, APOL2, ASF1B, CHAC1, RFC4, LY6D, KRT13, IRF9, CDKN1A, DSP, KRT17, TNFSF10, DGKA, BLCAP, BDH2, MYBPC1, INPP1, SAMD9, PI3, DRC9, BHLHE41,
FANCI, TCEAL1, CXADR, PERP, GSTM3, KRT14, TKTL1, NAT1, RHOD, GDF15, ISG15, TOB1, LIMK2, IFI27, DCK, LIG1, SDC4, CD2, PHLDA3

Down-regulated or lower (240):
TLN1, TLE1, RAP2A, CPM, HSPA8, RRBP1, TBCD, SMAD7, LAPTM4B, QPRT, CDC20, MYH11, TMEM158, AKAP12, NETO2, LPCAT1, DMXL2, ADCY9, LAMP1, EDNRB, FDFT1, PTPN12, KIF20A, XYLT1, PRTN3,
PCSK1, MAP3K4, ANKRD10, INSIG1, KHDRBS3, CHD7, WT1, AGAP1, L1TD1, PUF60, SELENBP1, PLK1, LBR, NES, ACSL1, FASN, NR2F2, TXNRD1, PLIN2, ANGPT2, USP7, TENT5A, UBE2S, ARG1, FGG,
GRIA2, HSPA1A, MS4A3, FOXJ3, NRCAM, LMNB1, NDNF, OPN3, ITGB5, PCDH9, SLC26A2, DOCK4, TBL1X, MTA1, EPHB2, JMJD6, PMP22, LSS, MMP9, ZCCHC14, HMG20B, PTCH1, SH3BGRL, JARID2, CREBBP,
PPP2R5E, ARID1A, CLC, ZMIZ1, ST3GAL6, LIMCH1, IGFBP4, PTPRA, BPI, ACTN4, NR2F1, S100A12, FZD5, PTGER2, GNB1, CCNB1, ANKS1A, EPB41L2, MYO10, IGFBP1, HMGCS1, OLFM4, SRD5A1, SOBP, LTF,
FAR2, CYP51A1, HMOX1, EPS8, TOX3, GAL, INSM1, TRIB2, GSE1, SOX11, HBD, HMGCR, RBM6, LEFTY1, ECPAS, EPHX1, PCCA, TBC1D16, RPS4Y1, ANO10, TKT, CLEC5A, DHCR24, NRP1, CHI3L1,
TNC, ID2, ITGA4, TFF3, MYO1D, CRISP3, RNF130, RHOBTB3, DIAPH2, SLC25A13, KPNA2, CD14, KIF14, ADGRA3, GRB14, FNDC3B, AMMECR1, CP, PLCB4, G6PD, FZD2, SEMA4C, SMARCA4, ENG, LARP1,
SLC39A8, ACACA, MNDA, FTH1, CACNA2D2, MSRA, HAS2, DHCR7, COL18A1, SPTBN1, PCOLCE2, NF1, CST1, ENPP2, RREB1, DENND1B, MYCN, HNRNPA2B1, TGFB1, CUX1, RNASE2, TPM4, PRG2, INSR, SLC3A1,
TFPI, MYC, PODXL, HMMR, WASL, HSD11B2, THSD7A, CEACAM8, TULP4, IRX5, FABP1, PTP4A2, A2M, RARRES1, IGF2R, HMGB3, SCD, UGT2B17, GATAD2A, CDK19, LPP, SQLE, BCHE, HPCAL1, COTL1,
PLCB1, SORBS2, BUB1, CENPF, GRB10, ASCL1, GALNT2, LDB2, DLGAP5, ELOVL6, TSPAN12, ELANE, DEFA4, CENPE, MRPL12, PMP2, MPZL1, TRIM24, RBPJ, PRKCA, PIK3CB, ENPEP, SPEN, AUTS2, LAMA4,
PLPP3, ITGA6, MPPED2, ST6GAL1, PSRC1, SATB2, BCLAF1, SPRY2, CIT, TARP, AURKA, ME1, ASPM, MGLL, GPRC5B
